Set: BRD-K60067222_-666_HEPG2_6.0_h_10.0_um
Species: Homo sapiens
Database: Harmonizome dataset LINCS L1000 CMAP Signatures of Differentially Expressed Genes for Small Molecules
Set type: small molecule perturbation
Association: gene-small molecule associations by differential expression of gene following small molecule perturbation
Measurement: gene expression by L1000 assay

Increased expression (81):
1060P11.3, ABCG2, ACKR3, ACTG2, ADA2, ADIRF, ALDH1A1, ANGPTL2, APOLD1, BGN, CAPG, CCR1, CD14, CD93, CD99, CDKN2A, CES1, CHRDL1, COLEC12, CREM, CSGALNACT1, CTBP2, DES, DIXDC1, EDNRA,
EFEMP1, EMP1, ETS2, FCGBP, FHL1, FXYD6, H1-0, H1-10, HERPUD1, HOXA10, HPSE, IDH2, IGFBP5, IVNS1ABP, KCNMA1, LCN2, LPAR6, MAFF, MCTP1, MGP, MN1, MS4A4A, MTMR11, MXRA5, NGRN,
NR4A3, NUCKS1, OLFM4, OSR2, PALLD, PALMD, PDE4B, PDE4DIP, PDLIM3, PDZRN3, PECAM1, PLAU, PLN, PPT1, PRKCH, RAMP1, RARRES1, RBFOX2, RCAN2, RCBTB2, RGS2, RIN2, STON1, SULF1, SVIL,
TLR4, TMEM106C, TMEM158, TRDV3, TSPAN8, WLS

Decreased expression (27):
- AIM2 (absent in melanoma 2)
- ALCAM (activated leukocyte cell adhesion molecule)
- CCL19 (C-C motif chemokine ligand 19)
- CCL21 (C-C motif chemokine ligand 21)
- CDH2 (cadherin 2)
- CXCL13 (C-X-C motif chemokine ligand 13)
- CXCL14 (C-X-C motif chemokine ligand 14)
- DHRS2 (dehydrogenase/reductase 2)
- EIF5B (eukaryotic translation initiation factor 5B)
- FASTKD5 (FASTK mitochondrial RNA regulator 5)
- GOLGA8A (golgin A8 family member A)
- IGHM (immunoglobulin heavy constant mu)
- MAGEA3 (MAGE family member A3)
- MAGEA6 (MAGE family member A6)
- MS4A1 (membrane spanning 4-domains A1)
- OXTR (oxytocin receptor)
- PRAME (PRAME nuclear receptor transcriptional regulator)
- RBM25 (RNA binding motif protein 25)
- SELENOP (selenoprotein P)
- SPEN (spen family transcriptional repressor)
- SYNCRIP (synaptotagmin binding cytoplasmic RNA interacting protein)
- TCL1A (TCL1 family AKT coactivator A)
- TCN1 (transcobalamin 1)
- TENT5A (terminal nucleotidyltransferase 5A)
- TFPI2 (tissue factor pathway inhibitor 2)
- TXNDC9 (thioredoxin domain containing 9)
- XPNPEP1 (X-prolyl aminopeptidase 1)
